Set: Rna-Sequencing Gsi Cutll1 Line GSE61999 1
Species: Homo sapiens
Database: Enrichr library RNAseq Automatic GEO Signatures Human
Study: GSE61999
Set type: genes differentially expressed between conditions of a GEO RNA-seq study

Up-regulated or higher (250):
TMSB15A CD52 CD84 SLC25A27 ATP13A4 ESYT1 CCND3 STAM TMEM44 LEPR KRABD5 C12orf75 TRIM38 TRAJ32 NCOA3 TNFSF4 UCP2 NLRP1 ARL4C TTLL6 TMED8 ADA2 TGFBR2 RGCC GATA3
TRAJ2 RORB CFHR3 GTF2IP4 DHRS7 TESPA1 TOX2 SLFN5 SLC46A3 TENM1 SRI CERK EGR3 TEX13D BTG2 TOX MAPK11 MTCL1 CDH24 DCHS2 CELF5 TRAJ31 CD53 SH2D3C NREP
JARID2 LPXN PHC1 SLA PDE4DIP KIF3C CACNA2D3 LAPTM5 TUBA1A SYNRG FBLN5 RBM38 RCSD1 ZNF836 HOXC6 SLAMF6 TRAC PTPRK APAF1 RALGAPA2 RASGRP1 DAB2 ST8SIA4 PLD2 TP53INP2
ZNF69 CALCOCO1 THA1P KLHL22 PIK3CG TTYH3 RP11-294C11.5 RP11-488L18.4 TRAV9-2 SNX20 RP11-255H23.2 BMAL1 IFT80 PTGDR2 CDPF1 TRAV8-4 STARD5 PHC1P1 GCNT4 LEPROT TOP6BL CCR4 ZNF737 PBXIP1 CTTNBP2NL
PTPRC POF1B GM2A ZNF727 TRBV6-6 CASTOR2 SMIM14 FADS1 H6PD PITPNM1 CD83 ESPN DPYSL2 WWP1 AE000658.25 POU2F2 JCAD USP49 TSPAN33 SMCO4 SEPTIN5 SVIL2P RECK RIN3 TTC39B
CD96 PROX1 HPS3 GRAP2 BNIP3P41 LIG4 DCP2 OLFM2 RAPGEF2 NTPCR ARID3B HSPA8P20 OSBPL5 SH2D1A FMO4 GDPD5 TBC1D10A GALNT8 CCNA1 CCM2 FADS2 PRIMPOL RALB ZNF792 AJUBA
SMPDL3A CACNB3 FRYL AMPD3 NRGN BMPR2 KLRB1 SCN3A SLX1B SANBR ZSWIM4 ARID3A USP32P3 IRGQ TLE5 LTB LPCAT3 SFXN5 CH17-472G23.4 ZNF709 TP53I11 RP11-383G6.4 CDK19 RP3-449O17.1 TRAJ1
TRAV8-5 ZNF205 KLHL27 FLOT1 FYB1 TRAV13-1 LRP10 TRAV12-2 CD38 GTF2IP1 MICAL1 TNFAIP8 TRAJ3 GMFG CCDC136 CARD11 AP000304.12 SOCS2 MAGI1 ERGIC1 GPR174 CTC1 RNF215 PRKD2 CD69
MATCAP1 RBL2 RP11-91P24.3 LBH IL16 ACRBP TRAV13-2 RASA2 TEX11 NDRG1 GMIP SMOC1 GPD1L INKA2 ANXA6 YPEL1 CASTOR1 ZNF117 UEVLD LIME1 RNASE6 PLCXD2 FOXO1 EPHB6 YPEL5
TRAV8-2 SCD5 NDRG2 HDAC7 CTNNA1 EMSY DGKA TRAV1-1 ATM TRAV8-3 RP11-722G7.1 BIRC2 PIK3R5 PPARA ZFAND6 RSPH14 CASTOR3P BTBD8 SQOR ARID5B PPP1R18 NEDD4L ARHGAP32 RNASEL MYO1G

Down-regulated or lower (250):
ABI3, AC108463.2, ACBD6, ACY3, ADAMTSL1, AJAP1, AL353662.1, ALDH3B2, ALKBH4, ANK2, ANKRD20A4P, ANKS3, APCDD1, ATF5, ATP2B2, ATP5MF-PTCD1, ATP6AP1L, ATP6V1B2, ATP9A, BAIAP2, BBS5, BCHE, BEST3, BHLHE23, BMP4,
BUD23, C19orf48P, CAPSL, CARINH, CASP7, CCND1, CCNI2, CD55, CD7, CD8A, CFAP73, CFTR, CHI3L1, CHRNA2, CHST13, CHST2, COQ8A, COX10, COX11, CPA4, CRACDL, CSMD1, CUEDC1, CX3CR1, CYB561,
CYP4F25P, DAB2IP, DDX54, DGKZ, DIP2C, DKK1, DOCK5, DRC10, DTX1, DXO, DZIP1L, ECSIT, EEF1D, ENTR1, ESF1, ESYT2, ETV6, EXD3, FAM120A, FAM120AOS, FAM182B, FAM27E3, FAM78B, FBXO2, FBXO31,
FBXW9, FGF6, FGR, FKTN, GAPDHP2, GFOD1, GIMAP1, GIMAP1-GIMAP5, GIMAP2, GIMAP5, GIMAP6, GIMAP7, GPC1, GPR171, GSAP, GTF2F1, HABP2, HES4, HES5, HEY1, HEY2, HIRA, HMGA2, HOMER2P2, IGF1R,
IGHV3-30, IGHV3-33, IGHV3-38, IGHV4-34, IGHV4-39, IGLL1, IGSF10, IL18R1, IL18RAP, INPP5A, IRAG1, IRF1, IRS1, ISM1, KANK4, KCNK5, KIF3A, LARP1, LCT, LIMS2, LPAL2, LYST, MAFB, MAFIP, MAN1A1,
MAP3K8, MAP4K4, MCTP1, MEST, MLST8, MRPL40, MRPS18B, MSI2, MSRB3, MTIF2, MUC4, MYC, MYO7B, NDUFAF5, NELFA, NELL2, NETO2, NFKBIA, NKX2-5, NLGN1, NMB, NOB1, NPBWR1, NPM1P27, NRARP,
NRXN2, ORAI2, PCBP3, PCDH9, PCGF5, PER2, PFKFB2, PGPEP1L, PKIG, PKP1, PMEPA1, POU2AF1, POU3F2, PPP1R12BP2, PRKCA, PRKG1, PRMT2IP, PRR29, PRR5, PTCRA, PTGER3, PTP4A2, PTPN2, RAB42, RAPGEF1,
REPIN1, RFX8, RGPD1, RGPD2, RGPD3, RGS3, RGS6, RIOX2, RITA1, RNF187, RP1-302G2.5, RP11-109N23.6, RP11-12A20.13, RP11-216M21.4, RP11-250H24.2, RP11-330H6.5, RP11-548K12.5, RP11-548K12.8, RPL19, RPL35, RPP30, RPS2, RPS28, RPS5, RRP1,
RSL1D1, SARS2, SCAMP3, SCN7A, SEMA3C, SH2B2, SHISA9, SHQ1, SLC19A1, SLC22A4, SLC29A1, SLC30A4, SLC34A1, SLC5A11, SNTB1, SNX29, SPATA13, SPON1, SYK, TAF4B, TAF9, TASP1, TBX18, TBXAS1, TFRC,
TGM5, TIMM44, TMEM131L, TMEM132D, TMEM158, TMEM181, TMEM205, TNFSF10, TOMM20, TPCN1, TRIM25, UBE3D, UCK2, ULK3, URGCP, VIPR2, VMP1, VPS37B, YY1P2, ZAP70, ZFAT, ZMYND11, ZNF705A, ZNF783, ZNHIT2
